Organism: Homo sapiens
Source: Harmonizome dataset NIBR DRUG-seq U2OS MoA Box Gene Expression Profiles
Set type: drug perturbation
Association: gene-drug perturbation associations by differential expression of gene following drug perturbation
Measurement: gene expression by RNA-seq

Increased expression (100):
- RPS14 (ribosomal protein S14)
- ATOX1 (antioxidant 1 copper chaperone)
- RPL18 (ribosomal protein L18)
- COX8A (cytochrome c oxidase subunit 8A)
- COX6B1 (cytochrome c oxidase subunit 6B1)
- IMPDH2 (inosine monophosphate dehydrogenase 2)
- RPS15 (ribosomal protein S15)
- SNRPB (small nuclear ribonucleoprotein polypeptides B and B1)
- RPS5 (ribosomal protein S5)
- ROMO1 (reactive oxygen species modulator 1)
- TIMP1 (TIMP metallopeptidase inhibitor 1)
- VPS28 (VPS28 subunit of ESCRT-I)
- FES (FES proto-oncogene, tyrosine kinase)
- C19orf33 (chromosome 19 open reading frame 33)
- PYCR1 (pyrroline-5-carboxylate reductase 1)
- LGALS1 (galectin 1)
- EIF5AL1 (eukaryotic translation initiation factor 5A like 1)
- SCAND1 (SCAN domain containing 1)
- RPL18A (ribosomal protein L18a)
- CCNI (cyclin I)
- NDUFA9 (NADH:ubiquinone oxidoreductase subunit A9)
- RPS16 (ribosomal protein S16)
- UBC (ubiquitin C)
- RPS28 (ribosomal protein S28)
- PHPT1 (phosphohistidine phosphatase 1)
- SSNA1 (SS nuclear autoantigen 1)
- POLR2E (RNA polymerase II, I and III subunit E)
- MZT2B (mitotic spindle organizing protein 2B)
- PRDX5 (peroxiredoxin 5)
- HSD17B10 (hydroxysteroid 17-beta dehydrogenase 10)
- NDUFA13 (NADH:ubiquinone oxidoreductase subunit A13)
- NDUFA3 (NADH:ubiquinone oxidoreductase subunit A3)
- C12orf57 (chromosome 12 open reading frame 57)
- RABAC1 (Rab acceptor 1)
- RPL35A (ribosomal protein L35a)
- KRT17 (keratin 17)
- NAA38 (N-alpha-acetyltransferase 38, NatC auxiliary subunit)
- MYDGF (myeloid derived growth factor)
- GAPDH (glyceraldehyde-3-phosphate dehydrogenase)
- TIMM17B (translocase of inner mitochondrial membrane 17B)
- GALE (UDP-galactose-4-epimerase)
- RPL37A (ribosomal protein L37a)
- RPL38 (ribosomal protein L38)
- GSDMD (gasdermin D)
- ZNHIT1 (zinc finger HIT-type containing 1)
- COX5B (cytochrome c oxidase subunit 5B)
- MYL2 (myosin light chain 2)
- LSM7 (LSM7 homolog, U6 small nuclear RNA and mRNA degradation associated)
- TUFM (Tu translation elongation factor, mitochondrial)
- BOP1 (BOP1 ribosomal biogenesis factor)
- TBCB (tubulin folding cofactor B)
- ELOB (elongin B)
- NDUFA11 (NADH:ubiquinone oxidoreductase subunit A11)
- LMNA (lamin A/C)
- ASL (argininosuccinate lyase)
- AP2S1 (adaptor related protein complex 2 subunit sigma 1)
- S100A2 (S100 calcium binding protein A2)
- RPS19 (ribosomal protein S19)
- MRPS34 (mitochondrial ribosomal protein S34)
- TSPO (translocator protein)
- SLC3A2 (solute carrier family 3 member 2)
- TMEM9 (transmembrane protein 9)
- RPLP2 (ribosomal protein lateral stalk subunit P2)
- UQCR11 (ubiquinol-cytochrome c reductase, complex III subunit XI)
- NDUFB7 (NADH:ubiquinone oxidoreductase subunit B7)
- HIGD2A (HIG1 hypoxia inducible domain family member 2A)
- MZT2A (mitotic spindle organizing protein 2A)
- PTGES2 (prostaglandin E synthase 2)
- RPS9 (ribosomal protein S9)
- MVP (major vault protein)
- SSR4 (signal sequence receptor subunit 4)
- MYH2 (myosin heavy chain 2)
- RPL36 (ribosomal protein L36)
- MTFP1 (mitochondrial fission process 1)
- TMEM160 (transmembrane protein 160)
- PSMC3 (proteasome 26S subunit, ATPase 3)
- RPS27 (ribosomal protein S27)
- COMMD4 (COMM domain containing 4)
- SNX8 (sorting nexin 8)
- APEH (acylaminoacyl-peptide hydrolase)
- IPO4 (importin 4)
- CBX7 (chromobox 7)
- FIBCD1 (fibrinogen C domain containing 1)
- SLC2A1 (solute carrier family 2 member 1)
- S100A9 (S100 calcium binding protein A9)
- NDUFB10 (NADH:ubiquinone oxidoreductase subunit B10)
- MRPL12 (mitochondrial ribosomal protein L12)
- UBXN1 (UBX domain protein 1)
- CCDC85B (coiled-coil domain containing 85B)
- GUK1 (guanylate kinase 1)
- TNNI3 (troponin I3, cardiac type)
- MTLN (mitoregulin)
- MPG (N-methylpurine DNA glycosylase)
- TMEM109 (transmembrane protein 109)
- NUBP2 (NUBP iron-sulfur cluster assembly factor 2, cytosolic)
- TPM2 (tropomyosin 2)
- PTOV1 (PTOV1 extended AT-hook containing adaptor protein)
- PPP6R1 (protein phosphatase 6 regulatory subunit 1)
- S100A6 (S100 calcium binding protein A6)
- NHP2 (NHP2 ribonucleoprotein)

Decreased expression (30):
YBX1 SRSF9 FSTL1 RPS4X LRRC37B PYURF GNAS TPT1 ZNF74 CFH HOXA10 PBK RPL23A ZSCAN29 RPS8 PPP6R3 PCLAF FUCA1 MUC3B EIF1 KCNH2 NIPSNAP2 SETX CEBPG RPL3
TBP ZNRF1 SRSF7 MAGEA1 TUBB6

Set: BD-41-DB55_0.01uM
Dose=0.01uM, Akt Inhibitor MK2206, AKT inhibitor;Protein Kinase B (PKB/Akt) Inhibitors targeting AKT1, AKT2, AKT3 (Novartis, 24964624)
Link: https://pubchem.ncbi.nlm.nih.gov/compound/24964624
